Gene set: Econazole_NCI-H460
Species: Homo sapiens
Database: Harmonizome dataset Tahoe Therapeutics Tahoe 100M Perturbation Atlas
Description: Econazole perturbation in NCI-H460 cell line (Tahoe Therapeutics)
Set type: drug perturbation
Association: gene-drug perturbation associations by differential expression of gene following drug perturbation
Measurement: gene expression by RNA-seq

Increased expression (100):
HSP90AA1 RPS4X RPS12 FTL RPL23 RPL12 CXCL8 RPS8 HSPD1 RPS6 MT2A RPLP1 TMSB10 RPL37A PM20D1 RPS19 ERRFI1 RPL26 TPT1 RACK1 HSP90AB1 HSPA8 RPS3 RPS2 TOP2A
HNRNPA2B1 RPL31 RPS17 SLC39A8 SET NACA MKI67 RPL36A AGFG1 RPL17-C18orf32 RPLP2 RPS27 RPL9 PTMA RPL36 RPS14 RPL35 PRRC2C NEK7 RPL5 RPL34 PDLIM5 PRDX1 RAB3B ATP5F1E
EIF1 CCL5 KRT19 RPL35A RPS23 YWHAG RPL11 EIF4A1 YBX1 DNAJC5 RPL37 RPS27A RPS21 NPM1 RPL18 RPL19 RPLP0 B2M RPS29 RPS24 CENPF EIF3A MATR3 NUCKS1 SLF1
LDHA CD109 HIF1A ENO1 ATP2B1 BMP6 ANLN NT5C2 RPL38 ARHGAP29 TFPI PLAUR IFIT3 PRKD3 ZEB2 ACTR3 SRGN TUBA1B RPL32 RNF19A SUB1 CTSC SLC7A2 RPS15 ADARB2

Decreased expression (100):
- HSP90B1 (heat shock protein 90 beta family member 1)
- FN1 (fibronectin 1)
- EFNA5 (ephrin A5)
- PDE4D (phosphodiesterase 4D)
- HSPA5 (heat shock protein family A (Hsp70) member 5)
- PSD3 (pleckstrin and Sec7 domain containing 3)
- PDE10A (phosphodiesterase 10A)
- CD55 (CD55 molecule (Cromer blood group))
- LIMCH1 (LIM and calponin homology domains 1)
- AGAP1 (ArfGAP with GTPase domain, ankyrin repeat and PH domain 1)
- ADAMTS6 (ADAM metallopeptidase with thrombospondin type 1 motif 6)
- MAML3 (mastermind like transcriptional coactivator 3)
- MDM2 (MDM2 proto-oncogene)
- PDE3A (phosphodiesterase 3A)
- CANX (calnexin)
- ZC3HAV1 (zinc finger CCCH-type containing, antiviral 1)
- NAMPT (nicotinamide phosphoribosyltransferase)
- PLCB1 (phospholipase C beta 1)
- CDH13 (cadherin 13)
- SPOCK1 (SPARC (osteonectin), cwcv and kazal like domains proteoglycan 1)
- HERC4 (HECT and RLD domain containing E3 ubiquitin protein ligase 4)
- P4HB (prolyl 4-hydroxylase subunit beta)
- SEMA3A (semaphorin 3A)
- COL4A5 (collagen type IV alpha 5 chain)
- ASH1L (ASH1 like histone lysine methyltransferase)
- RBMS3 (RNA binding motif single stranded interacting protein 3)
- SMYD3 (SET and MYND domain containing 3)
- PBX1 (PBX homeobox 1)
- CDH11 (cadherin 11)
- MCL1 (MCL1 apoptosis regulator, BCL2 family member)
- RASSF8 (Ras association domain family member 8)
- GBE1 (1,4-alpha-glucan branching enzyme 1)
- PDIA3 (protein disulfide isomerase family A member 3)
- DST (dystonin)
- DOCK4 (dedicator of cytokinesis 4)
- AUTS2 (activator of transcription and developmental regulator AUTS2)
- FNDC3B (fibronectin type III domain containing 3B)
- ABL2 (ABL proto-oncogene 2, non-receptor tyrosine kinase)
- MYOF (myoferlin)
- NALF1 (NALCN channel auxiliary factor 1)
- IGF1R (insulin like growth factor 1 receptor)
- ZCCHC7 (zinc finger CCHC-type containing 7)
- CSGALNACT1 (chondroitin sulfate N-acetylgalactosaminyltransferase 1)
- DNER (delta/notch like EGF repeat containing)
- DENND1A (DENN domain containing 1A)
- SLC38A2 (solute carrier family 38 member 2)
- JMJD1C (jumonji domain containing 1C)
- DPYD (dihydropyrimidine dehydrogenase)
- IARS1 (isoleucyl-tRNA synthetase 1)
- NHS (NHS actin remodeling regulator)
- EPB41L3 (erythrocyte membrane protein band 4.1 like 3)
- TRIO (trio Rho guanine nucleotide exchange factor)
- ASPH (aspartate beta-hydroxylase)
- CTNND2 (catenin delta 2)
- COL4A6 (collagen type IV alpha 6 chain)
- IGFBP3 (insulin like growth factor binding protein 3)
- ADGRD1 (adhesion G protein-coupled receptor D1)
- PCBP3 (poly(rC) binding protein 3)
- CUX1 (cut like homeobox 1)
- PHLDA1 (pleckstrin homology like domain family A member 1)
- MGAT5 (alpha-1,6-mannosylglycoprotein 6-beta-N-acetylglucosaminyltransferase)
- EXOC4 (exocyst complex component 4)
- STC1 (stanniocalcin 1)
- PTEN (phosphatase and tensin homolog)
- MON2 (MON2 regulator of endosome-to-Golgi trafficking)
- NCKAP5 (NCK associated protein 5)
- SOD2 (superoxide dismutase 2)
- PLEKHA5 (pleckstrin homology domain containing A5)
- PTPRM (protein tyrosine phosphatase receptor type M)
- PDE7B (phosphodiesterase 7B)
- GPRC5A (G protein-coupled receptor class C group 5 member A)
- MBD5 (methyl-CpG binding domain protein 5)
- PDIA6 (protein disulfide isomerase family A member 6)
- GFPT1 (glutamine--fructose-6-phosphate transaminase 1)
- BIRC6 (baculoviral IAP repeat containing 6)
- LMAN1 (lectin, mannose binding 1)
- FNDC3A (fibronectin type III domain containing 3A)
- COL5A2 (collagen type V alpha 2 chain)
- FNIP1 (folliculin interacting protein 1)
- HDAC4 (histone deacetylase 4)
- PITPNC1 (phosphatidylinositol transfer protein cytoplasmic 1)
- NF1 (neurofibromin 1)
- EGR1 (early growth response 1)
- COPA (coat protein complex I subunit alpha)
- WARS1 (tryptophanyl-tRNA synthetase 1)
- ASCC3 (activating signal cointegrator 1 complex subunit 3)
- RPS6KC1 (ribosomal protein S6 kinase C1)
- ERO1A (endoplasmic reticulum oxidoreductase 1 alpha)
- ZNF638 (zinc finger protein 638)
- PTK2 (protein tyrosine kinase 2)
- P4HA1 (prolyl 4-hydroxylase subunit alpha 1)
- SEC31A (SEC31 homolog A, COPII component)
- CDC42BPA (CDC42 binding protein kinase alpha)
- DDX60 (DExD/H-box helicase 60)
- IMMP2L (inner mitochondrial membrane peptidase subunit 2)
- MAP4K4 (mitogen-activated protein kinase kinase kinase kinase 4)
- TBC1D19 (TBC1 domain family member 19)
- SRPK2 (SRSF protein kinase 2)
- IL6 (interleukin 6)
- AKT3 (AKT serine/threonine kinase 3)
